Organism: Homo sapiens
Source: Enrichr library LINCS L1000 Chem Pert
Set type: genes differentially expressed after treatment with a drug or compound
Resource: https://clue.io/

Up-regulated or higher (40):
- ACAA2 (acetyl-CoA acyltransferase 2)
- AK2 (adenylate kinase 2)
- API5 (apoptosis inhibitor 5)
- APMAP (adipocyte plasma membrane associated protein)
- ASB4 (ankyrin repeat and SOCS box containing 4)
- BRCA2 (BRCA2 DNA repair associated)
- CAPG (capping actin protein, gelsolin like)
- CBLL1 (Cbl proto-oncogene like 1)
- CDC14B (cell division cycle 14B)
- CEP104 (centrosomal protein 104)
- CEP97 (centrosomal protein 97)
- CLN5 (CLN5 lysosomal BMP synthase)
- CST6 (cystatin E/M)
- CTLA4 (cytotoxic T-lymphocyte associated protein 4)
- CYP2R1 (cytochrome P450 family 2 subfamily R member 1)
- DNMT1 (DNA methyltransferase 1)
- ENDOU (endonuclease, poly(U) specific)
- FERMT2 (FERM domain containing kindlin 2)
- FEZ2 (fasciculation and elongation protein zeta 2)
- FN1 (fibronectin 1)
- GABBR2 (gamma-aminobutyric acid type B receptor subunit 2)
- GNB1L (G protein subunit beta 1 like)
- GTF2E2 (general transcription factor IIE subunit 2)
- HLA-DRA (major histocompatibility complex, class II, DR alpha)
- IFNA2 (interferon alpha 2)
- IGHM (immunoglobulin heavy constant mu)
- IPPK (inositol-pentakisphosphate 2-kinase)
- ITGB5 (integrin subunit beta 5)
- KLHL27 (kelch like family member 27)
- LOC100508797
- MSH6 (mutS homolog 6)
- NUDT21 (nudix hydrolase 21)
- PTGES (prostaglandin E synthase)
- SLC35A1 (solute carrier family 35 member A1)
- SPAG7 (sperm associated antigen 7)
- TAX1BP1 (Tax1 binding protein 1)
- TMEM230 (transmembrane protein 230)
- UCP3 (uncoupling protein 3)
- ULK2 (unc-51 like autophagy activating kinase 2)
- ZNF329 (zinc finger protein 329)

Down-regulated or lower (49):
AP1M2, ARID1A, AVEN, BCLAF1, BIRC3, CADM1, CATSPERG, CCL18, CCNF, CHRNA4, CIB2, COL8A1, CORO1A, DEXI, DHRS2, DNAJC22, EEF1D, EIF4A1, EPHB3, ERN1, ESYT1, ETAA1, GNAT1, HHEX, HMGCS1,
IGFBP1, ITGB3BP, MEST, NFATC4, NOP14-AS1, PIGB, PPWD1, RENBP, RUVBL1, SMNDC1, TCERG1, VPS26C, ZNF395, ZNF783, ZNF787, ZNF79, ZNF839, ZNHIT1, ZNHIT2, ZNHIT3, ZNHIT6, ZP2, ZPBP, ZRSR2

Set: CPC016 NPC 24H-ntncb hydrochloride-10.0
